Gene set: Radotinib_SW 900
Species: Homo sapiens
Database: Harmonizome dataset Tahoe Therapeutics Tahoe 100M Perturbation Atlas
Description: Radotinib perturbation in SW 900 cell line (Tahoe Therapeutics)
Set type: drug perturbation
Association: gene-drug perturbation associations by differential expression of gene following drug perturbation
Measurement: gene expression by RNA-seq

Increased expression (100):
VEGFA, FOS, ENO2, NFATC2, FOSB, NDRG1, PPP1R15A, SLC2A3, IGFBP3, MCL1, POTEF, MRPS6, AKAP12, CD55, ZFP36L1, PHLDA1, EGR1, EMP1, TFPI2, HIVEP2, RFX2, NFKBIA, CRIM1, SEMA4A, ATP2B1,
DDIT4, STC1, ESYT2, LMNA, ERRFI1, FOSL1, HMGA1, MYADM, ZSWIM6, BRD2, GRB10, DUSP6, SLC5A3, OXR1, DYRK3, FAT1, MTSS1, LOC102724023, TGM2, SLIT2, EZR, CCNL1, HPS3, AGPAT4, FAM107B,
CYB5R3, ATF3, CAMK1D, IL6, GMCL1, NALF1, TGFB1, CRY1, SF3A1, NR4A2, SIRT1, FTH1, RNMT, SERPINE1, SGMS2, TXNIP, MARCHF3, UBAP2, RAI14, SEMA5A, SRRM2, GFPT2, ITSN2, RND3, EPAS1,
PER2, GPRC5A, HS6ST3, IGF2, FBRS, PIM3, SOX9, LIMCH1, RPL21, MAPKAPK2, HLA-G, MLF1, CST3, MLPH, CNOT3, CRTAC1, ITPR3, RNASEH2A, PKP2, KCNMA1, CEMIP, MSN, DHRS7, ARRDC3, LENG8

Decreased expression (100):
- PTGS2 (prostaglandin-endoperoxide synthase 2)
- CYP1B1 (cytochrome P450 family 1 subfamily B member 1)
- SQSTM1 (sequestosome 1)
- GAPDH (glyceraldehyde-3-phosphate dehydrogenase)
- CANX (calnexin)
- EXT1 (exostosin glycosyltransferase 1)
- HSPA5 (heat shock protein family A (Hsp70) member 5)
- FN1 (fibronectin 1)
- VCL (vinculin)
- TRIO (trio Rho guanine nucleotide exchange factor)
- HIF1A (hypoxia inducible factor 1 subunit alpha)
- FNDC3B (fibronectin type III domain containing 3B)
- HNRNPA2B1 (heterogeneous nuclear ribonucleoprotein A2/B1)
- OSMR (oncostatin M receptor)
- GLIS3 (GLIS family zinc finger 3)
- NAMPT (nicotinamide phosphoribosyltransferase)
- SYT1 (synaptotagmin 1)
- ITGA2 (integrin subunit alpha 2)
- ABCA1 (ATP binding cassette subfamily A member 1)
- NRG1 (neuregulin 1)
- NRP1 (neuropilin 1)
- TMEM156 (transmembrane protein 156)
- DST (dystonin)
- HLA-B (major histocompatibility complex, class I, B)
- RBM39 (RNA binding motif protein 39)
- PTMA (prothymosin alpha)
- VIM (vimentin)
- PLEKHA5 (pleckstrin homology domain containing A5)
- ETV6 (ETS variant transcription factor 6)
- CENPF (centromere protein F)
- ITGA1 (integrin subunit alpha 1)
- PRRC2C (proline rich coiled-coil 2C)
- TXNRD1 (thioredoxin reductase 1)
- AHR (aryl hydrocarbon receptor)
- ARID4B (AT-rich interaction domain 4B)
- MKI67 (marker of proliferation Ki-67)
- DCBLD2 (discoidin, CUB and LCCL domain containing 2)
- ASPH (aspartate beta-hydroxylase)
- MCTP2 (multiple C2 and transmembrane domain containing 2)
- KLHL5 (kelch like family member 5)
- CAB39 (calcium binding protein 39)
- IFI16 (interferon gamma inducible protein 16)
- HSP90AA1 (heat shock protein 90 alpha family class A member 1)
- SMYD3 (SET and MYND domain containing 3)
- B4GALT5 (beta-1,4-galactosyltransferase 5)
- STAT1 (signal transducer and activator of transcription 1)
- FOXP1 (forkhead box P1)
- OGA (O-GlcNAcase)
- TMSB4X (thymosin beta 4 X-linked)
- ACTN4 (actinin alpha 4)
- RUNX2 (RUNX family transcription factor 2)
- YWHAZ (tyrosine 3-monooxygenase/tryptophan 5-monooxygenase activation protein zeta)
- SFTPA2 (surfactant protein A2)
- MYH9 (myosin heavy chain 9)
- PTK2 (protein tyrosine kinase 2)
- FNBP1 (formin binding protein 1)
- LRMDA (leucine rich melanocyte differentiation associated)
- CTNND1 (catenin delta 1)
- MAP4K4 (mitogen-activated protein kinase kinase kinase kinase 4)
- NFE2L2 (NFE2 like bZIP transcription factor 2)
- TAS2R14 (taste 2 receptor member 14)
- CLTC (clathrin heavy chain)
- CD44 (CD44 molecule (IN blood group))
- ETNK1 (ethanolamine kinase 1)
- ARL6IP1 (ARL6 interacting reticulophagy regulator 1)
- RRBP1 (ribosome binding protein 1)
- IFI27 (interferon alpha inducible protein 27)
- PELO (pelota mRNA surveillance and ribosome rescue factor)
- ETV1 (ETS variant transcription factor 1)
- UBR5 (ubiquitin protein ligase E3 component n-recognin 5)
- NAP1L1 (nucleosome assembly protein 1 like 1)
- POLR2A (RNA polymerase II subunit A)
- LCORL (ligand dependent nuclear receptor corepressor like)
- AHNAK (AHNAK nucleoprotein)
- RPL12 (ribosomal protein L12)
- ARF1 (ARF GTPase 1)
- PRELID2 (PRELI domain containing 2)
- GNAS (GNAS complex locus)
- PUM2 (pumilio RNA binding family member 2)
- MBD5 (methyl-CpG binding domain protein 5)
- NCOA7 (nuclear receptor coactivator 7)
- HS2ST1 (heparan sulfate 2-O-sulfotransferase 1)
- S100A6 (S100 calcium binding protein A6)
- HNRNPH1 (heterogeneous nuclear ribonucleoprotein H1)
- MAP1B (microtubule associated protein 1B)
- IL6ST (interleukin 6 cytokine family signal transducer)
- UBE2K (ubiquitin conjugating enzyme E2 K)
- CALM2 (calmodulin 2)
- ANKRD11 (ankyrin repeat domain 11)
- ENAH (ENAH actin regulator)
- YWHAE (tyrosine 3-monooxygenase/tryptophan 5-monooxygenase activation protein epsilon)
- RAD21 (RAD21 cohesin complex component)
- SPTBN1 (spectrin beta, non-erythrocytic 1)
- MAML2 (mastermind like transcriptional coactivator 2)
- SMURF2 (SMAD specific E3 ubiquitin protein ligase 2)
- SPIDR (scaffold protein involved in DNA repair)
- RACK1 (receptor for activated C kinase 1)
- MARCHF6 (membrane associated ring-CH-type finger 6)
- ZNF217 (zinc finger protein 217)
- DENND5B (DENN domain containing 5B)
